Set: CLIP2
Species: Homo sapiens
Database: Harmonizome dataset CM4AI KOLF21J CRISPRi Gene Perturbation Atlas
Description: CAP-GLY domain containing linker protein 2. The protein encoded by this gene belongs to the family of cytoplasmic linker proteins, which have been proposed to mediate the interaction between specific membranous organelles and microtubules. This protein was found to associate with both microtubules and an organelle called the dendritic lamellar body. This gene is hemizygously deleted in Williams syndrome, a multisystem developmental disorder caused by the deletion of contiguous genes at 7q11.23. Alternative splicing of this gene generates 2 transcript variants. [provided by RefSeq, Jul 2008] (NCBI Entrez Gene Database, 7461)
Set type: gene perturbation
Association: gene-gene perturbation associations by differential expression of gene A following perturbation of gene B
Measurement: gene expression by RNA-seq

Increased expression (249):
SPINK4, GPR37L1, RGPD3, AMN, POTEJ, PTGER2, IDUA, RORC, SMIM22, ANKS4B, ISL1, IL6, SRL, ARHGAP20, RSPH10B, EPPIN, PDE6A, GIP, CPB1, SLC36A3, OPTC, BFSP2, DPEP1, RTP4, UMOD,
TNFSF9, PAX8, SLC22A13, APOA2, MYBPC1, CLEC19A, RIMBP2, SPINK6, RBP4, TXNDC8, DHRS9, FAM9C, PCDHB1, LDHC, UPB1, LOC105378220, FETUB, MEIKIN, S100A5, SMIM5, OR5V1, UBA7, OXTR, LRRC61, LCN12,
GNAT3, GPR101, MUC20, SLC15A4, GCKR, SLC39A4, LRG1, CORO6, MFAP4, CRIP1, CIMIP2B, CAPN9, FMOD, LMNTD1, ASB4, BDKRB1, FCMR, GCSAM, SMTNL1, RNF183, DYNAP, AVPR1B, AVPR1A, SPMIP1, MINDY4B,
MUCL3, MEIOSIN, CBY2, CALHM5, DEPP1, H3-5, H2BC1, HAO2, BEST3, ASIC4, PLEK2, REG4, DTHD1, FOXD4, OR2A1, GATA1, TBX20, HNF4A, TMEM235, SCGN, NIPSNAP3B, TRIM63, OR8D4, ALG10B, MTMR11,
CCR7, GLP2R, CFAP45, TPTE, IL4, CYP3A4, CATSPER1, AMHR2, ENTHD1, PCDHGB5, C2orf66, ZSCAN10, BPIFB1, HPX, SERPINB7, SULT2A1, KCNF1, SLC6A13, CDHR5, ANKRD63, SPTA1, PCDHGB1, CTF1, MRLN, EBLN1,
SYNE3, GSTT2B, SERPINB11, KCNA5, CPA5, TREH, FIBIN, BEAN1, AICDA, PIP, NT5C1A, SLC38A8, PSG8, TPSAB1, MYLK2, EPHA10, CHRNA6, TEX12, C2CD4D, PCDHGA4, BAHCC1, ERVV-1, DEFB135, MUC17, PLA1A,
TTC16, ORM2, HTR2A, C9orf50, FUT3, ART4, SLITRK6, CLCNKA, FUT5, IL10RA, KCNJ15, ASAH2, FOXP3, SLX1A, KRT15, WFDC10A, ZPBP, NPC1L1, ZC3H11B, TECRL, FXYD2, MYOZ2, GOLGA8N, PSD2, ERC2,
TMEM132B, GGT1, SRC, KCTD9, GATA6, ERICH6, C1orf167, MAMSTR, POT1, MMS19, NUAK1, TRAPPC8, ZNF444, ERGIC2, GALNT14, ADAMTSL4, SYNRG, STAT3, GARNL3, CLINT1, HACD3, PDE7B, OR4D1, KCNC2, PLET1,
ABHD15, RSPH9, TTC21A, CFAP47, DRD4, SLC24A5, ANKRD26, FRMPD1, KCNJ10, ANGPTL1, TTLL13, MARVELD2, TRAM1, PTCD1, FPR3, CFAP251, STARD6, OSTN, POLE2, CYP20A1, DUS1L, OGFRL1, SNRPD3, XPA, STX2,
PI4KA, CEP63, EEIG2, SND1, LNX1, RBM4, MED29, BGLAP, UTP3, HNRNPAB, BAIAP2L1, GABRP, P2RY14, CLYBL, ENGASE, AHNAK, DNAJC13, SLC33A2, PNPO, POFUT4, ORAI1, RNF170, RBM28, FGFR4

Decreased expression (107):
- HPSE (heparanase)
- OXSM (3-oxoacyl-ACP synthase, mitochondrial)
- FKBPL (FKBP prolyl isomerase like)
- ADAP1 (ArfGAP with dual PH domains 1)
- PNMA8B (PNMA family member 8B)
- GABRA4 (gamma-aminobutyric acid type A receptor subunit alpha4)
- PCDHB10 (protocadherin beta 10)
- CAPN14 (calpain 14)
- RPA4 (replication protein A4)
- C7orf78 (chromosome 7 open reading frame 78)
- TSSK6 (testis specific serine kinase 6)
- ABCC3 (ATP binding cassette subfamily C member 3)
- BTN1A1 (butyrophilin subfamily 1 member A1)
- DCAF4L1 (DDB1 and CUL4 associated factor 4 like 1)
- SLCO1C1 (solute carrier organic anion transporter family member 1C1)
- CCDC149 (coiled-coil domain containing 149)
- RLN1 (relaxin 1)
- F2 (coagulation factor II, thrombin)
- ARSA (arylsulfatase A)
- PTH2 (parathyroid hormone 2)
- FNDC7 (fibronectin type III domain containing 7)
- CHRNA10 (cholinergic receptor nicotinic alpha 10 subunit)
- ADAM20 (ADAM metallopeptidase domain 20)
- FAM177B (family with sequence similarity 177 member B)
- RAD9B (RAD9 checkpoint clamp component B)
- TMPRSS6 (transmembrane serine protease 6)
- CCDC92 (coiled-coil domain containing 92)
- NR1I2 (nuclear receptor subfamily 1 group I member 2)
- KLK8 (kallikrein related peptidase 8)
- MLIP (muscular LMNA interacting protein)
- SLC11A1 (solute carrier family 11 member 1)
- PPP1R14C (protein phosphatase 1 regulatory inhibitor subunit 14C)
- HSD17B7 (hydroxysteroid 17-beta dehydrogenase 7)
- SPMIP4 (sperm microtubule inner protein 4)
- ITPKB (inositol-trisphosphate 3-kinase B)
- SVBP (small vasohibin binding protein)
- PTGR3 (prostaglandin reductase 3)
- FBXO32 (F-box protein 32)
- CSNK1A1 (casein kinase 1 alpha 1)
- FBLN5 (fibulin 5)
- POFUT1 (protein O-fucosyltransferase 1)
- ANKRD44 (ankyrin repeat domain 44)
- TDG (thymine DNA glycosylase)
- CHN1 (chimerin 1)
- SERPINB4 (serpin family B member 4)
- GP1BA (glycoprotein Ib platelet subunit alpha)
- ANKRD31 (ankyrin repeat domain 31)
- SCN3B (sodium voltage-gated channel beta subunit 3)
- SV2C (synaptic vesicle glycoprotein 2C)
- PEX12 (peroxisomal biogenesis factor 12)
- ZNF292 (zinc finger protein 292)
- POLE3 (DNA polymerase epsilon 3, accessory subunit)
- SMIM30 (small integral membrane protein 30)
- POU5F2 (POU domain class 5, transcription factor 2)
- NUDC (nuclear distribution C, dynein complex regulator)
- SCN9A (sodium voltage-gated channel alpha subunit 9)
- SLC6A11 (solute carrier family 6 member 11)
- NCOR2 (nuclear receptor corepressor 2)
- PTGES3L (prostaglandin E synthase 3 like)
- ZNF561 (zinc finger protein 561)
- RAB9B (RAB9B, member RAS oncogene family)
- NKAIN3 (sodium/potassium transporting ATPase interacting 3)
- ZNF496 (zinc finger protein 496)
- PPARGC1A (PPARG coactivator 1 alpha)
- NOTCH4 (notch receptor 4)
- CLEC4A (C-type lectin domain family 4 member A)
- IFI6 (interferon alpha inducible protein 6)
- C17orf78 (chromosome 17 open reading frame 78)
- ZSCAN31 (zinc finger and SCAN domain containing 31)
- MED31 (mediator complex subunit 31)
- NR1H3 (nuclear receptor subfamily 1 group H member 3)
- LYPD1 (LY6/PLAUR domain containing 1)
- LPIN3 (lipin 3)
- PCDHA6 (protocadherin alpha 6)
- ZNF317 (zinc finger protein 317)
- TESC (tescalcin)
- CPEB2 (cytoplasmic polyadenylation element binding protein 2)
- PCOLCE2 (procollagen C-endopeptidase enhancer 2)
- NUP210L (nucleoporin 210 like)
- ZNF526 (zinc finger protein 526)
- NIFK (nucleolar protein interacting with the FHA domain of MKI67)
- SRPK1 (SRSF protein kinase 1)
- C1orf226 (chromosome 1 open reading frame 226)
- BST1 (bone marrow stromal cell antigen 1)
- TMEM160 (transmembrane protein 160)
- MAVS (mitochondrial antiviral signaling protein)
- COMMD6 (COMM domain containing 6)
- INTS8 (integrator complex subunit 8)
- MAP1LC3B (microtubule associated protein 1 light chain 3 beta)
- ZNF25 (zinc finger protein 25)
- PPP1R8 (protein phosphatase 1 regulatory subunit 8)
- MSANTD2 (Myb/SANT DNA binding domain containing 2)
- RUBCNL (rubicon like autophagy enhancer)
- MRGPRF (MAS related GPR family member F)
- CAMLG (calcium modulating ligand)
- PRDX3 (peroxiredoxin 3)
- ZNF814 (zinc finger protein 814)
- NHEJ1 (non-homologous end joining factor 1)
- OIP5 (Opa interacting protein 5)
- CNTNAP3 (contactin associated protein family member 3)
- SNRPN (small nuclear ribonucleoprotein polypeptide N)
- WDR77 (WD repeat domain 77)
- KCTD16 (potassium channel tetramerization domain containing 16)
- CCNE2 (cyclin E2)
- ZNF616 (zinc finger protein 616)
- CSF2RA (colony stimulating factor 2 receptor subunit alpha)
- BCCIP (BRCA2 and CDKN1A interacting protein)
